Organism: Homo sapiens
Source: Harmonizome dataset LINCS L1000 CMAP CRISPR Knockout Consensus Signatures
Set type: gene perturbation
Association: gene-gene associations by differential expression of gene A following perturbation of gene B
Measurement: gene expression by L1000 assay

Increased expression (250):
CA2, RGCC, XIC, HSPA1A, AZGP1, ATF3, ANXA3, S100P, LCN2, KLF6, HLA-DQA1, CEACAM6, CCNA2, KLK10, G0S2, HMOX1, LAMB3, EGR1, GADD45A, ESRP1, CXCL8, S100A8, CCN2, CYP4B1, ADM,
ASS1, INAVA, RND3, HSPA6, SLPI, TACSTD2, MARCHF6, KRT19, BHLHE41, AMOTL2, PERP, MGLL, MAP7, EPCAM, RELB, ELL2, H2BC5, PGGHG, MMP3, EIF5A, DOCK9, MCL1, HEATR1, AREG, MYO1B,
DNAJA1, EMP1, TPBG, SERPINB2, TPM4, TARS1, PLK2, PPL, TPD52, LITAF, CLIC5, POU2AF1, GPRC5A, TM9SF3, FOSB, CHAC1, GAB2, TRAM1, KLF5, CCL4, MMP9, PEG10, AUTS2, PELI1, CDA,
BIK, STC2, SERINC1, S100A14, BAG3, GLUL, C1QA, KLK5, EXPH5, TFRC, MYC, S100A9, ALOX5, CDV3, TNFSF10, GABRE, FTH1, HBEGF, KLK7, SCARB2, HACD3, DLG5, EPS8L2, RHOBTB3, NBPF10,
TARP, SOD2, CDS1, PDZD2, CLDN4, RTN2, NR4A2, AQP3, CLDN7, YAP1, CITED2, PMAIP1, TMPRSS4, KPNA4, RGS16, NXN, CRK, OLFML2A, SLC12A2, SLC31A2, MCM2, PPP1R15A, PLEKHM1, TRIM29, SLC1A3,
AGAP1, PFKFB3, SLC7A5, NFATC3, CRABP2, MIR22HG, CLCA4, TMPRSS2, HSPA9, PTCH1, C3AR1, TUFT1, ZNF395, HECA, SNAI2, TNFRSF21, ITGA6, IRF1, PPFIBP2, EFNA1, JAK1, SERPINB5, DDX21, SPOCK2, SLC39A8,
ZBED2, NEAT1, BAG1, EPB41L4B, MYOF, RTN4, CRYAB, CD14, RAB7A, LTB, BMP2, SOX4, CDC34, TWIST1, CAV1, ANGPTL2, MAPK13, CTSZ, EZR, SIK1, INSR, ALOX5AP, ELF4, EGFL6, SPINT1,
ZC3H12A, RBMS1, SS18, SLC38A1, SELENBP1, ZNF91, CST1, AMPD3, OGA, SNX13, SC5D, TUBA4A, SOWAHC, DSTN, DYNLL1, SERPINA5, TFAP2C, PSAP, PTBP3, TMBIM1, IFT57, COL16A1, JMJD6, PPP2CB, MAP7D1,
ASNS, GPX3, KIF5B, KRT15, PRNP, TGFA, CLC, CD55, KRT23, HSPA5, ITGAM, IRS2, NFE2L2, HSPA4L, RBM34, PLXDC1, SGK1, FCGBP, TRIB3, NPIPB3, CXCL10, TIPARP, NFKBIA, WAC, H2AC6,
YIPF3, AOPEP, DSP, GSN, KLK6, GCNT3, SCNN1A, YME1L1, SCUBE2, FADS3, RIPK4, NT5C2, DDX3X, AFF4, TIMP3, VAMP8, KLK8, SLC7A11, EIF5, CAV2, OSBPL2, VPS37B, IER5, TCN1, CD177

Decreased expression (250):
CHEK2, EIF1AY, RPS4Y1, KDM5D, SRGN, AK4, DCXR, CEP15, LRRC17, NTS, USP7, AKAP7, SERPINE2, LY86, NSL1, ANO10, CPS1, ECI2, RGS4, DPYD, SKIC8, HMGB3, ALDH1A2, LAGE3, SRPX,
TFPI, HAL, BCHE, CDH2, SUV39H1, DDX3Y, GCA, AKR7A2, GATM, OLFM1, SNX11, THYN1, ANXA5, ERLIN2, ALCAM, PITX3, P4HA1, NRGN, PCYOX1L, CD36, ACOT9, DEPP1, DDHD2, SLC37A4, MMRN1,
MCUB, SMS, CIAO3, SLC47A1, EMX2, MYRIP, CDC20, IFI6, PLN, NUDT11, IL33, PBLD, ENO2, PIR, RPA3, TXNDC9, POLE2, NUDT1, APOC2, MT1H, PRKCA, PRPS2, TMX4, CD302, IMPDH2,
RNASEH2A, SLC25A15, PCP4, SLC2A4RG, SMARCA1, MGP, ACE2, NME4, PRDX4, NETO2, GSTO1, DPYSL2, APOO, SPARC, HMG20B, MAGED1, HBB, CNN1, MYH11, SAP30, C1orf115, PLAT, GSAP, UGT2A3, TXNIP,
VDAC3, POLG2, CCNF, DNMT3A, KCNJ16, DIRAS3, GSDME, CRYL1, PCOLCE2, DET1, VCAN, MT1HL1, MT1G, ACSL4, LINC00339, CBR4, NAP1L3, NIT2, ITGB3BP, HPF1, HADHA, MAP2K5, SIVA1, TUBA1A, SPOCK1,
SACS, CPVL, COPS7A, RLIG1, UGT2B28, GLUD1, AQP4, ALDH9A1, MFAP3L, SNCA, MLH1, CADPS2, DUSP22, ASH2L, ZBED8, NHS, TFEC, PLPBP, ANPEP, PMEL, DLGAP5, TMEM38B, HERC5, PRDX3, PLA1A,
CDCA4, ELOVL6, TGM2, ATP5MC1, IGFBP1, SLC17A3, CRIP2, RAMP1, SORBS2, ATP5MC2, ENO1, L1TD1, VRK3, MPHOSPH9, AKR1C3, CD200, ADH1B, RDH11, CTSK, F8, SLCO4C1, BIRC5, VPS35, ZNF226, FASN,
FKBP3, EIF2D, NNMT, RMI1, HILPDA, VRK1, OCRL, ANGEL2, TIPRL, ESD, SERPINB6, OAS2, G6PC1, ATP8A1, HSD17B4, PAH, TSPAN12, WASHC3, CPQ, SLC3A1, FLOT2, CD1D, ABHD10, LSM1, CNOT4,
EAPP, HMMR, KIF15, INSIG1, NQO2, TCEAL1, AQP1, KCNMB1, CCL21, TMEM47, TEX30, SCRG1, SELENOW, MRPS11, HNMT, SUB1, MT2A, LBR, UGT2B15, GALNT1, GPC4, LMO3, TYRP1, CETN2, BNIP3L,
LEPR, TLR4, SETMAR, DDIT4, REG3A, PITPNC1, HOXC10, CXCL14, BNIP3, PLK1, DEFA5, LRIF1, RPS6KC1, BBS10, LTA4H, FADS1, AOX1, GSTT2, SAXO6, VEGFC, COMMD8, DYRK4, GTF3A, HSDL2, ACAT2

Gene set: SGPP2
sphingosine-1-phosphate phosphatase 2 (NCBI Entrez Gene Database, 130367)
Link: https://ncbi.nlm.nih.gov/gene/130367
